Experiment: NFIA DEFICIENCY MOUSE GSE4623 CREEDSID GENE 666 DOWN
Species: Mus musculus (genes given as human orthologs)
Database: ChEA3 benchmark signatures
Content: genes that go down after a single transcription factor is knocked out, knocked down or overexpressed (GEO study)

Genes (210):
HMGN1, RBM18, HTRA2, ARFGAP2, ARL6IP1, FABP5, BOK, RPS5, RPS15A, NDUFC1, RPL7, MED22, GPR12, RPL23A, ATP6V0E2, TMSB4X, IFT88, SIDT2, FKBP8, TEF, H3-3A, EIF4A2, TOP1, DNPEP, WSB1,
LYPLA2, IMMT, CRIPT, TUBA1A, YWHAZ, GSTP1, RPLP0, ARGLU1, ACLY, HSPD1, RPL13A, POLM, PUM2, ANKFY1, ARPC2, ZFR2, BPNT2, CD99, RAD23B, RPL41, SOX11, RUFY3, CSDE1, IGF1R, UQCC1,
GALNT1, H3C11, NPPA, HDGF, ACBD6, SLC25A25, SFT2D1, PKIA, USP34, GSTM5, HNRNPD, MT2A, MAPK8, RPS13, SNRPG, COPB2, RPS4X, PIP4K2C, PPIB, KRR1, ARF5, CARHSP1, AKIRIN2, PTP4A2, NDUFA2,
ISCA1, PTGDS, PLA2G1B, MFGE8, RHOB, BEX4, TPT1, RPLP1, PGM2, RPS17, CCDC6, STK40, PDE1B, MORF4L2, GOT2, HSP90B1, SELENOT, NR1H2, PNRC2, CYP4B1, ALAS2, DBI, TUBA1C, TRADD, NNAT,
RPS23, HNRNPA2B1, CCNG2, CBFB, SSRP1, RACK1, CTRB1, RBFOX2, XPR1, RPS27A, ATP6V0B, RNF38, DCX, CRYBB2, INPP4A, MYCBP2, RAE1, POFUT2, HGS, SPTBN1, DPCD, PSMC6, HNRNPH1, TBC1D10A, NREP,
ATP6V0C, ALK, RPL10A, TOMM70, GNL1, ZWINT, TCF4, RXRB, MARCKS, RBM4B, PCBP2, RBX1, CREBBP, LMO4, SNRPB, PTP4A1, KRTAP5-1, RTN3, MAEA, ELAVL3, CTNND1, PPP2R2B, GABARAP, PREPL, DSTN,
MFF, SIX2, CD99L2, GSTM2, KRT86, GAA, PTMS, FABP7, CSAD, DYNLL1, FIGNL1, TXNRD3, MED27, KCNN1, COPS9, HSP90AA1, RPL37, RBBP4, H1-10, PIM1, PSD, MAP6, BDKRB1, PCDHA12, SLC30A3,
SHKBP1, MAG, DDX3Y, MCRIP1, HSBP1, GRIA2, CDH2, ZMYND11, SEC16A, FDFT1, NUDCD3, STOM, UBL5, TUBB3, SOD3, IGF2, PAIP2, RGS14, CDH1, GDAP1, VPS28, POLR2A, ATP6V1E1, TIMP1, RPS11,
SEM1, MYPOP, ST8SIA4, RPS24, ATXN7L3B, NCAM1, MLLT11, CD24, RNF4, PTGER1
